Organism: Homo sapiens
Source: Enrichr library Sciplex Drug Perturbation Signatures 2025
Set type: genes differentially expressed after treatment with a drug or compound
Resource: https://jaspar.elixir.no/

Up-regulated or higher (498):
PITPNA, PKD1, TAB2, PTBP2, CUL3, ACTN4, GMCL1, ZFR, CABIN1, GNAS, ANKRD12, LAMP2, PSMD12, CHD6, RAB3GAP2, COG2, RPL5, NSMCE1, EEA1, ZNF710, ARTN, SMURF2, LIN9, GDNF, SYCP2,
AHCTF1, GALK2, CTPS1, ERCC1, GOSR1, NDUFA5, PPP6R3, ERC1, CUL1, AFDN, AAMDC, NCAM2, ABI1, WASHC5, FAM222B, BNIP2, SEC24D, TBL1XR1, UBR5, MBTPS1, PPP1R9B, TPMT, DCAF16, YWHAB, ATAD2B,
WASL, ARHGAP35, SNX14, MAP2K7, PTP4A2, ERI1, FLVCR1, WDR70, MINPP1, MON2, VDAC2, PDIA4, HBG2, DIDO1, WDR43, DST, CEP290, PRPF8, ZBTB11, RTN3, PRIM2, CFH, XIAP, C2CD3, USP14,
USO1, HMGA1, SPATS2L, PLA2G12A, PAXBP1, MPHOSPH8, STRIP1, TUT4, ACO2, RPAP2, CLOCK, CAND1, MTOR, IGF2BP3, RBM15, KDM4C, VPS33B, KLHDC4, CIRSR, IPO9, LRIF1, CNKSR3, TSLIG1, PYCR1, KDM2A,
CWC27, RHOC, POGZ, TLK1, KMT2E, LCORL, NONO, ASCC1, SHLD2, LRIG1, KDM5B, LRRC61, IGF2BP2, PPM1E, CDH12, RDH13, USP22, TAOK3, EIF3I, TGFBR1, AKAP1, MUSK, GLG1, HBG1, SAPCD2,
QSER1, SNRPD2, PIK3CB, BRWD1, MYNN, RAD9A, FTO, MKLN1, CCT8, COP1, PTGES2, ZEB2, ARIH1, NR3C1, NAMPT, RBM10, UQCRH, VPS13A, TLK2, TANC2, WASF2, SPNS1, ADD2, WDR44, DCTN1,
DNAJC7, DOCK8, DIAPH1, CNOT8, ASPM, UBR4, NRIP1, ATP5MC3, LMAN1, ZNF804A, PKN2, ECHDC1, ZNF721, CDC42, USP34, RHAG, TRIM44, GNPNAT1, CLASP2, ZDHHC14, CREM, STRN, SETD1B, DNAJC16, CUL4A,
SET, NOA1, MARCHF3, PHF3, ATAD5, TRIM38, ITGA5, RPS2, OSBPL8, ASXL2, CSNK1A1, FBXO22, HSPA4L, AFF4, SENP6, ANLN, PHTF2, ATP1A4, MICU1, RPL23, SLC31A1, MARCHF7, TRAM1, ADAMTSL4, COX5B,
KRT19, H1-10, IMMP2L, SLC2A3, EPHB4, NDC1, COPB1, ARG2, NETO2, STK17B, URM1, STX18, PACS1, SELENOI, SUCO, BIN3, ACTR2, VTA1, RPL32, IGF2BP1, GBE1, NCOR1, SAMD4B, PHF19, UBE2D3,
MYL4, CTSC, KANSL1, IRF2, IARS1, ZC3H6, SCAF8, ATG7, H4C8, QTMAN, PEAK1, EIF2B3, CLPX, POTEF, PHACTR2, CLTC, VMP1, ELK4, DNPEP, ZNF143, EFCAB14, CCT3, METTL16, MBNL1, FBXL13,
COQ4, EPN2, CCDC57, CALN1, TRIM28, MAPK1, ROCK2, MTRES1, UBTF, UXS1, RPRD2, THSD4, BCLAF1, KYAT1, AIG1, COCH, UBE2H, NUDT4, PMEPA1, MDH2, SPIRE1, USP47, TCEA1, STAU2, GRB2,
EZH2, RTN4, BPTF, LONP2, PCMT1, SARS2, BCL6, ZNF706, ZNF644, LDAH, EFTUD2, MAPKAPK5, INTS9, TCF3, CRTC3, FBL, LIN54, STAG2, RERE, MYSM1, TRIM33, PROSER3, YWHAZ, HSDL2, PKN1,
KIF13A, PITPNB, ATP5F1B, POLR2L, VPS72, TAGLN2, GATA2, SNX13, FCHSD2, DENND5B, ANO6, CPED1, TMEM192, APOC1, DYNC2I1, TPI1, KIF21A, BABAM2, OS9, RPS25, HS2ST1, NME1, NUMB, MACROD1, PLAGL2,
SMC3, SSR2, SUGP1, PRAME, PTBP3, CENPB, TNFAIP8, DYNC1I2, TOP2A, ERP44, COPE, PCM1, PREPL, SORBS1, PHB2, GPBP1L1, RPS5, CPPED1, CDC14A, RPS11, SULF2, FNBP4, KANSL2, HERC4, ENO1,
UBR3, ZCCHC7, CHCHD3, ALDH1A2, PIBF1, INTS1, OSBPL9, RPS23, PRMT2, PSMB2, CCT7, PGK1, APPBP2, RNPS1, GALNT6, PIK3C2A, PURA, TBCE, SMYD3, XKR3, XRCC5, SLC35E2B, PDLIM5, TLN1, CALU,
TPCN1, CSDE1, CYB5B, OGT, MACO1, NMU, MDN1, CD151, LIMD1, MAVS, AP3D1, KCNK1, CRY1, SLC44A4, SNAP29, FOSL1, NDUFA10, ZHX3, EEF2K, RPS20, GAPDH, PRDX3, MRPS18B, TMEM123, PTOV1,
CHST2, UBE2L3, ATP6V0A1, LGR4, RICTOR, RNASE12, TCF12, UBE2K, TRNT1, CILP, PPIL2, ATE1, TMEM97, TAF1D, CKB, PPIB, MPZL1, CSMD1, RPLP1, WDHD1, ETFB, RALA, AGPAT5, MYO18A, FOXP1,
LNX1, NCAPG, BMAL2, SEC14L1, CDV3, FXR1, CCDC47, VPS54, MEAK7, DDX17, NCKAP1, B4GALT5, HSPA8, TNRC6A, ZNF106, FLNA, RPL36A, SF1, EIF4G1, TEAD1, SEC62, TMED8, CTCF, RPL8, POT1,
GALNT1, POLR2E, WDR82, MLH1, FUS, GOLPH3L, SART3, RPL21, KDELR2, PSME1, KPNA6, TRPM3, TAF1, SASH1, CRADD, EIF5, MCM9, ITPR1, SOD1, RAB27A, USP32, UGGT1, STXBP5, NEMF, ECE1,
CAVIN1, RETREG3, ANKRD13C, BUD23, MORC3, TNKS, MAN2A1, MTDH, KHDRBS1, AATF, GTF2IRD1, MIPOL1, TOR1AIP2, SIK3, TFRC, RPL19, AK3, RESF1, ZFP30, SRSF10, PPP3CB, NPAT, NCOA3

Down-regulated or lower (498):
TUBB4B, SERINC5, HIRA, CDC73, SLC9A1, ZMYM1, IPO7, KDM2B, CD2AP, NDC80, ALG13, SUZ12, CHAF1A, MOB3A, PLCD1, MYO19, RHOA, EPB41, UGGT2, MED27, YTHDC2, SSBP3, CASP8, MECP2, HPCAL1,
MED15, RNF213, FTL, ASH1L, ZFX, TBC1D5, POLA2, ACSS2, HDLBP, INTS6, RNF217, TTC17, NUP210, POLA1, NFIA, KRT8, MASTL, MOB1B, PPHLN1, GRK3, SOS1, GAPVD1, BZW2, LUC7L, MAPK6,
SCAI, ERBIN, CPSF7, RUVBL2, UBL4A, ERCC8, TNIK, ADD3, CR1L, LRP12, MYH10, TMEM116, MKI67, UBE2Z, GOLGA4, UBA6, RAB27B, ANKRD27, PUM2, TRIM24, EHBP1, ARID1B, FAM171A1, CERS6, CENPF,
GNB1, FBXL2, PRKD2, PRKCA, MINDY2, MTHFR, FNDC3B, ACSL3, AAK1, GDA, ENKUR, MTR, RFX3, NR6A1, MYO1D, DPY19L1, PARN, PPP2R5E, OGFOD1, ASF1B, MAP4K4, CAB39, RDH11, RDX, MRTO4,
MBOAT2, NUDCD3, CDYL, AURKA, UBE3C, SKA2, RNF111, TRIM27, GNGT1, USP6NL, ILRUN, SREBF2, MAPKAP1, SMIM44, YIPF2, ANKRD11, VASP, HDAC1, ACACA, TNRC6C, RHOT1, FAM120A, LRSAM1, SIPA1L1, RHEB,
PHLPP1, EPB41L2, PRKAR1B, STXBP1, CUX1, AGAP3, ATXN2, NDUFB9, TNPO2, TMEM181, SLC25A21, XPO5, PPP6R2, ATP13A3, SLF2, RREB1, PHACTR4, YIPF6, USP48, ABCA7, QKI, DCAF12, MACC1, CFAP161, DLGAP5,
PRKCSH, PIR, PRKD3, PHC3, GPHN, SRRM2, RRP1B, FAF1, CHST11, CANX, DNMT3B, BAZ1A, NCOA2, RAD23B, AGPS, DHDDS, FOXJ3, NAPEPLD, AKIRIN1, IQGAP1, LMNB1, FAM193B, SLC30A9, PSMA1, MAP4K3,
KDELR1, DKC1, DARS1, FADS2, FGF13, DMD, ZNF318, KPNB1, PDIA5, DNAJC1, ZBTB35, VCL, CCDC88A, UVRAG, HECTD4, CEP128, KNTC1, FASTKD1, EEF1D, ARFGEF2, RAPGEF2, SPAST, ZNF609, PARVB, JARID2,
SPIDR, ACTR3C, RBL1, FBXW11, PHKB, RNF24, ATF7IP2, DBF4B, LTBP1, OTULIN, ZNRF1, SLC12A2, PFKP, MRTFA, TET1, GSE1, NLRP1, DNA2, YARS1, AGPAT4, CPEB4, TNRC6B, MAPK1IP1L, ENPP3, TET3,
RUNX1, PDS5B, DTNBP1, BRAF, UBE3D, FDPS, KCTD20, CDR2, PI4KA, KHDC4, NFX1, ATAD2, MAPK8, SPRED2, SCAMP2, AGO3, CAPN1, CYBA, P4HB, USP15, TET2, FAM117A, GNPDA1, STMN1, GLCCI1,
UBE4B, KCNK5, ST6GAL1, HOMER1, TICRR, DCAF6, CMTM4, DENND1A, RALY, NOL4L, TOP6BL, SMC6, CDK17, RNF168, ARHGAP24, BCR, HIBADH, TUSC3, TNPO3, BRCA1, PROC, NCALD, GMPS, CHD9, CDKAL1,
SRPK2, PPA2, GRAMD1A, AKAP9, MBD5, ZNF398, KIF18A, OPA3, STIM1, EIF4G3, COPG2, ABL2, PPTC7, CPSF3, NUCKS1, PLIN4, PSME4, DGCR2, EPRS1, DNAJC5, SEC61A1, MDC1, RORA, SQSTM1, NOL9,
LYRM7, ARPC2, TK1, SHTN1, DBF4, TEX15, PCDH9, NCAPG2, GOLPH3, RHOH, SPTLC2, HNRNPUL1, EPC2, TMEM245, FANCD2, PSEN1, SERP1, MMAB, ANAPC5, ILF3, MYCBP2, APTX, VKORC1L1, ST3GAL1, CD44,
RCC1, SKP1, TIPIN, ETV6, FGD6, GUSB, MAP3K20, SUSD1, TMEM87B, SNX2, CFDP1, BLVRB, TMPO, CORO2A, FHIT, ARHGEF11, ADSS2, MED12, FANCI, STX5, CCDC12, DSTYK, NEDD4, VRK1, NEB,
ALMS1, GARRE1, SON, PUM1, MYO3B, EXOC2, SEPTIN9, MKNK2, UBC, NUP160, CLCN7, MPHOSPH9, GAB3, ADGRE2, RBM6, CENPP, KDM3B, ZNF346, ASAP1, HP1BP3, AP3B1, R3HDM2, FLNB, RPL37, ABCC5,
ZC3H13, RAI14, CBFA2T2, SNX29, KIF2C, RPS19, PRPF40A, PKP4, IFT88, GATAD2A, VPS13C, ZMYND8, SMG1, TASOR, LRCH3, CD55, NFATC2IP, ZFAND3, RHCE, S100PBP, NUSAP1, NUP155, NOL11, RAB21, TCAIM,
CHKA, UBR1, YAF2, HERC1, SLC38A2, PEX14, EXOC4, NUP107, POLK, PIGL, LMBR1, LPIN1, TBC1D14, EXPH5, REV3L, MYH9, CENPC, MAN1A2, STK26, PRKACB, ZDHHC5, NRF1, HIP1, GALNT2, NUP214,
TERF2, SGMS1, SMCHD1, SLC25A37, DAZAP1, AUH, PCGF6, MOB3B, DLG1, TBX18, THEM4, AGAP1, ZNF148, FN1, SH3BP5, MORF4L2, RANBP9, NOL10, STIL, SLC7A11, ORC3, PRDM10, CORO1C, LCOR, HSPA9,
METTL15, CLIC4, CNOT4, PRRC2B, ZNF496, R3HDM1, CREB3L2, JMJD1C, DHX15, GMPR, PPP2R5C, RAD17, TRAP1, LOC112694756, BRD4, FUBP1, RBX1, SCARB1, DHCR24, BCL2L1, ANTXR2, MED13L, FKBP5, MCPH1, RPL10A,
SSBP2, SH2B3, PIAS2, GART, ADAMTS3, MTHFD1L, COLGALT2, MSI2, HSPG2, ST3GAL2, PCSK6, TYW1, ECPAS, TCF7L2, LMNA, POLE2, ARB2A, TIMP1, SUPT3H, MEF2C, PANK3, PDE4D, TAF8

Set: K562 BRD4770 1ΜM 24H
